Organism: Homo sapiens
Source: Enrichr library RNAseq Automatic GEO Signatures Human
Set type: genes differentially expressed between conditions of a GEO RNA-seq study

Up-regulated or higher (250):
ARPC3, METAP2, LMNB1, SDC1, CXCR4, ATP6V0E1, GLB1, DNAJC7, ATP6AP2, IRAG2, CUL3, GOLGA5, TAF12, PPP1R7, CFDP1, PLCG2, CAPG, TMEM60, IGFBP4, GBA1, CCDC12, ALG8, NDUFS2, NCSTN, SNX2,
SLC39A7, LDHB, TRIP4, CYP2S1, NDUFA1, FRG1BP, CPVL, RBM34, UGP2, LPCAT3, SUPT16H, PMF1, GHITM, RNF20, POLR3GL, EPRS1, UFC1, NME1, MRPL51, APBB1IP, ARPC2, MDH1, DBI, F5, PCMT1,
SNRPB2, TRAF3IP2, SNRPD2, FRG1, VCAN, HNRNPC, HSPA5, NFKBIA, PGM1, THOC3, SMU1, UMAD1, ANO10, DLD, CD163, LAMP1, GMFG, MED19, IL1R2, SPAG7, HSP90AA1, CTNNA1, SDF2, SUCLG1, SRP14,
TTI2, HLA-DRA, HSPE1, CWC22, FADD, ATP6V1E1, SEC23B, IGBP1, S100A6, TPP1, SH3BP1, EMILIN2, TIMM23, CIRSR, PGK1, CWC27, COX5B, HCK, RIN3, CYTIP, STYXL1, PLBD1, LILRA2, IWS1, CA5BP1,
CCT5, LTBR, CCT8, TMEM59, TBC1D1, ACTR10, MTG2, CTNNBL1, NDUFB3, LCP1, MEA1, GTF2A2, ATP5PO, HSP90B1, BUD31, PFDN2, DYNC1LI1, PITPNA, GPR84, EFL1, HEXB, ISY1-RAB43, ANAPC13, TM9SF4, CAP1,
ATP5ME, DNAJA1, DNAJB11, ISY1, CLTB, TBCA, HSPA4, MRC1, ITFG1, PSMD1, COPA, DCPS, BCAS2, DOCK2, MTHFS, SYF2, XRCC5, UQCRB, ATP6V1D, PRDX1, CTR9, AIF1, XRCC6, RPF1, IER5L,
TBC1D2, DRG1, CCT6A, CLIC1, ARHGAP24, TTF1, CUTC, NFKB1, CWF19L2, PAF1, TXNDC12, RNASE6, SRP54, HLA-DMA, TPR, LDHA, PLRG1, GPN3, PSMC2, NDUFS5, TFIP11, POLR2J, SSB, SF3B2, FCER1A,
TMEM176A, GTF2B, PLCL2, SNW1, MRPL58, EIF4A3, CSTA, IGLV6-57, PRCP, HSD17B4, APLP2, LILRA3, IGHG2, SAFB, MAGOH, CDC42EP3, FBP1, CDC5L, DCLRE1B, SHKBP1, R3HCC1L, TXN, ANXA11, GAS7, TMEM176B,
MRPL17, IGKV1-8, AP3B1, SF3B4, DNTTIP2, HNRNPH2, RABEPK, UPF2, HNRNPK, DNAJC8, ZNF622, FIP1L1, EIF2S2, WDR1, IK, SOD1, PRPF18, TMEM165, GMPR2, MRPL18, CORO7-PAM16, SEC11A, PSMB6, COPB2, CMTM2,
PSMC1, TMEM258, VPS35, PTPN6, ZMAT2, RPL36AL, FABP5, PLGRKT, TMSB10, ATP5PB, SSBP1, FCER1G, RP4-669L17.8, NOP10, ALAS1, UCHL3, ALOX5AP, C11orf98, SNRPE, NDUFS4, HDLBP, COPG2, CNBP, DNAJA2, VPS18

Down-regulated or lower (250):
ABCA6 ABHD18 ABRAXAS1 ACAD11 ADAM22 ALG10B ALG13 AMIGO2 ANKRD20A5P ANKRD23 ANKRD61 AP000769.1 ARL17A ARL17B ASTN2 B3GAT1 B4GALT6 BMS1P1 BMS1P4 BTG1P1 C11orf65 C12orf60 C19orf84 C21orf91 C2orf69
CALM2P2 CAPN12 CAPRIN2 CASD1 CATSPER2P1 CCDC39 CD226 CEP126 CHIC1 CNOT6L COL6A1 COX18 COX7A1 CREBZF CSPG4P12 CTD-2369P2.10 CTDSPL2 CXXC4 CYP2R1 DENND1B DENND6A DGKE DHRS2 DNAH10OS DNHD1
DOCK3 E2F3P1 EIF1AX ENOSF1 ENPP4 EP400P1 ERO1B EXOG FGF22 FHAD1 FKBP14 FLVCR1 FNBP4 FRMPD3 GALR1 GFI1 GK5 GNPNAT1 GOLGA6L5P GOLGA8B GS1-124K5.2 GSAP H4C16 HACD1 HERC2P3
HOXB3 HOXB4 IKZF5 IQCC ITGB3BP JMJD7-PLA2G4B JRK KAT2B KCTD19 KIF19 KLHL17 KLRC2 KLRC4 KLRC4-KLRK1 KLRD1 KLRF1 KPNA5 L3MBTL1 LCN12 LPIN3 LRIG2 LRP8 LRRC37A LRRC37A17P LRRC37BP1
LSM8 LUC7L MAGOH2P MAP9 MBNL1 MBNL2 MDFIC ME3 MFSD8 MPHOSPH9 MRE11 MRPS25 MST1 MTX3 MUC20 MYBL1 NAA40 NCKAP1 NFATC2IP NICN1 NKTR NRSN1 NUTM2G OGT OSBPL3
OTUD3 PARP15 PATL2 PDE4D PDE6A PDE6C PDP2 PFN1P2 PHF10 PHLDB1 PLA2G12A PLCXD2 PLEKHA1 PODN POFUT4 POLR2M PRKAB2 PTCD2 PTPN4 PTPRM PUS7L RAB27B RAP2A RBFOX3 RDH16
RFX7 RGS18 RORA RP11-1023L17.1 RP11-111M22.2 RP11-345J4.5 RP11-411B6.6 RP11-495P10.10 RP11-529F4.1 RP11-686D22.10 RP11-797H7.1 RP11-835E18.4 RPAP2 RPL32P3 RRN3P1 RSKR SBSPON SCN8A SDHAP2 SDHAP3 SEC31B SIKE1 SLC16A7 SLC1A7 SLC25A16
SLC25A36 SLC2A10 SLC2A13 SLC30A4 SLC30A7 SLC35A3 SLC35E3 SLC4A7 SLC71A3P SLFN12L SLFN13 SMAD5 SOCS2 SPATA6L SPIN2A SPTBN5 SRSF10 SSX2IP STAG3L3 STAG3L5P STARD4 STARD9 SUGP2 TACC2 TATDN2P2
TBC1D4 TBC1D8B TEN1-CDK3 TGFBR3 TIA1 TIMM23B TMEM161B TMEM181 TMEM50B TMTC3 TOMM20P2 TRIM52 TTC13 TTC16 TTC39B TUBA3D TYW5 UHRF2 USP28 USP45 VAMP4 VMAC VPS13A WASH5P YAF2
ZBTB40 ZBTB44 ZDHHC2 ZMYM6 ZNF100 ZNF169 ZNF248 ZNF266 ZNF273 ZNF283 ZNF37BP ZNF431 ZNF483 ZNF514 ZNF558 ZNF562 ZNF621 ZNF626 ZNF655 ZNF678 ZNF708 ZNF75A ZNF80 ZNF850 ZNF891

Gene set: Differential Peripheral Cervical Lesions GSE120691 1
Study: GSE120691
